Set: CPC006 HCC515 24H-BRD-K57080016-80.0
Species: Homo sapiens
Database: Enrichr library LINCS L1000 Chem Pert
Set type: genes differentially expressed after treatment with a drug or compound
Resource: https://clue.io/

Up-regulated or higher (146):
AASS, ABHD2, ABI2, ABI3BP, ACKR4, ACO2, ACOX1, ACOX3, ACTB, ADAP1, ADCY9, ADCYAP1, AIRIM, AKR7A2, ALDH1L1, ALMS1, ALOX5AP, AMOT, ANKRD12, ANXA7, APOBEC3A, APOBEC3B, ASCL1, ATF4, ATP2A2,
ATP2A3, ATP6V0E1, ATXN2L, AVEN, B3GNT3, BEND5, BEX4, C5, CA3, CALCRL, CALM1, CAPRIN1, CBLL1, CCDC25, CCNA2, CD81, CDS2, CFH, CGA, CHCHD7, CLN3, CLSTN3, CNPPD1, COL19A1, COL4A3,
COX7A2, CREB3L1, CRH, CRKL, CSF2RA, CUL5, CYTH1, DHX9, DIO3, DMRT1, DNAH3, DNAJA2, DPM2, DST, DUSP22, DYNC1LI2, DYNLL1, EDEM3, EEF1D, EHD2, EI24, EIF1AX, EIF3A, EMC8, EMX1,
EP300, ETV2, EYA2, FAH, FAM184A, FBLN1, FBXL12, FLNA, FLT1, FRS2, FRZB, GART, GFPT1, GHR, GLO1, GNAI3, GNAT1, GNG5, GRN, HIGD1B, HIGD2A, HRH3, HSPH1, HTR3A, ICAM2,
IDH2, IFT81, IGHM, INF2, ITGA2, ITGA8, KIF20A, LINC03124, MAPKBP1, MELK, MNAT1, MPC2, NFATC4, NKAPD1, NOC2L, NOL3, NOP14-AS1, NPY, NUCB2, P4HA2, PKP3, PLPBP, POLD4, POLG2, POP4,
PPP1R14B, PPP1R14D, PTK2B, RAD50, RASGRF1, RFPL2, RFX1, RPAP1, SPACA9, STIMATE, TENT4A, TIPARP, TM4SF1, TMEM97, TRIM13, ULBP1, VEGFA, WIPF2, WSB1, XK, ZNF589

Down-regulated or lower (261):
AMH, CACNG2, CPOX, BOP1, ACTB, CABIN1, TSLIG2, CRK, CASK, ABCA5, BCL2, PEX11A, BACH1, ATP6V1D, HNRNPC, FRAT1, ANK2, ATP8B4, ADAM5, GABRG2, FN3KRP, LINC01565, ZNF79, HDAC6, APAF1,
GAS7, ARFGEF2, PAFAH1B1, IKBKB, TPD52L2, GYS1, C8orf44, DYNC1H1, CA4, AQP1, FOLH1, CARMIL1, TNIP1, EIF4EBP1, ARL2, CLTC, MACF1, DEGS1, KHDC4, SGF29, JPT2, PPP1R13B, FTCD, CDC42EP3, ZC2HC1C,
CIAO3, FGF18, DDOST, CPNE6, AEBP1, ANO10, BCL2L10, DTNA, ARHGAP26, ALOX12B, LINC00652, NR0B1, GPX7, ANKRD36BP2, ELOVL5, PIP4K2B, FAM149B1, DAXX, PROS1, GFRA3, ATG2B, BCAT1, FERMT2, GNA11, ARL1,
FUT2, ITGB5, NENF, DOK4, ARMCX5, JMJD6, BAD, ZNHIT2, ADCK2, PAFAH1B3, HS6ST1, KYAT3, PRUNE1, ARHGEF40, CDH18, HAL, ASTN1, ZNF783, APP, CLDN9, ASXL1, MBTPS1, GIP, UBE2A, DLEC1,
AMACR, COX5B, ALAD, CDHR5, E2F3, HFE, IARS2, CXCL1, C7, ADGRA2, GUCA2B, ARF1, CDKL5, MRM2, SLC37A4, GABRR2, RPL39L, CNOT4, CACNG1, DOC2B, COL5A1, ALOX12, ALG12, TRAM2, FAM153A,
BTBD7, COX6A1, TGFBR2, HROB, EPO, STAT5B, DPP6, COA1, FXYD3, PTPRJ, CD24, CHAT, FUBP1, DCUN1D4, GARNL3, ANKRD12, PSMG1, GNB3, ALOX5, PNMT, ITFG2, CEP290, BICD2, EFHC1, OXCT1,
IL1B, GK, NRCAM, CES1, RPS6KA1, ALX3, FRAT2, AKR1B1, CYP2C9, UBE3C, AKR1C1, DUSP3, ANKLE2, TIMM10B, GOLGA7, PTPRC, LPGAT1, CD47, EIF6, CES3, ARHGDIB, ARSB, IKBKE, KXD1, ADGRE3,
BCAR3, COL4A6, ATP6AP2, GPATCH1, EMC7, APPBP2, H2AC8, CTTN, ANKHD1, TRAPPC6A, PIGH, BHLHE40, KIF14, CPLANE1, GPM6B, GMIP, CLIC4, SACK1E, H2AC6, GNAS, PTPN21, RBM15B, TIMM17B, EED, CDC16,
ATP2C1, ANXA5, NR0B2, CHD9, H2BC5, GTPBP4, RAB31, ACSBG1, RPS6, ARMC8, ASB1, ADAMTS9, GRIA3, HOXC4, GDF2, GMPR2, COBLL1, ARAP3, ADCY1, CAD, CORO1A, ASNS, PLEKHH3, ABHD2, HLA-DMA,
EGFR, DPAGT1, AMBRA1, CLK4, EPHA4, CDC40, DBN1, LMX1B, CD3E, H2AC4, GUCY1A2, ZNHIT6, HPCA, CTRL, BBIP1, LSR, IPO9, DCAKD, RGS10, FXYD5, AMD1, CHRNA4, AP4S1, GTF3C2, ACTA1,
HPGDS, FXYD7, ABAT, HLA-DRA, GPAA1, BCL6, ELMO1, GPATCH3, GFI1B, RRP8, SMNDC1
